# Bisphenol A

Organism: Homo sapiens
Source: Harmonizome dataset DeepCoverMOA Drug Mechanisms of Action
Set type: drug perturbation
Association: gene-small molecule associations by differential expression of gene following small molecule perturbation
Measurement: protein expression by mass spectrometry

A bisphenol that is 4,4'-methanediyldiphenol in which the methylene hydrogens are replaced by two methyl groups. (Chemical Entities of Biological Interest Ontology, CHEBI_33216)

High expression (100):
PIP, NPHP3, SCAPER, YPEL5, CD9, HAPLN3, WDR20, SYNGAP1, SIAE, MT-ND1, HPSE, MAP3K20, MIB2, ZNF101, CLK1, PIGU, ITPRIPL2, COQ10B, PKM, PLEKHN1, PPP1R15B, PTP4A2, DNAH14, TRPM4, REPIN1,
DTD1, RBM23, ANTKMT, CTNND2, H1-4, LSM5, NEDD4, NOL11, APBA3, CTDNEP1, H1-2, DSTN, CRY1, PLEC, NFE2L1, LASP1, TMEM263, CDCP1, GLB1L2, MICOS10, PLCD1, ZBTB3, SEPSECS, MYNN, SLC6A8,
SLC35A4, PDCD6, GAPDHS, SLC6A17, ZNF669, CD47, TUBA1C, WDR11, RXYLT1, NAA40, CLP1, LAMA5, TIFA, PLEKHG3, CYB5D2, HMGXB3, TENT2, MYO15A, NBEA, WDR26, ALG5, MYH15, SIGIRR, RUSC2, DIRAS1,
SEC11C, PRMT8, UBQLN2, MPDU1, NEMP1, DDX4, TMEM135, TNFRSF1A, PARP2, MGA, METAP2, ATP1A4, KLHL11, CARNMT1, COQ9, CD320, GON4L, CLPTM1L, H1-6, DHRS7B, ARL3, NUDT2, RRP7A, PPP2R5C, COMMD3

Low expression (100):
ANKRD24 SRGAP3 SOS2 CDC42SE2 EPHA4 TTLL4 TMA7 CNBP ZBTB43 ZC3H12A H2AC18 TMSB10 ZNF503 JAG2 ATP6V1F NSUN3 ZNF518B MED8 ACTB ATP5PF COX16 CDC26 TICAM1 MCRIP1 MISP3
NR1D2 TGFB1I1 KLHDC2 VGLL4 FARP2 PXN HSBP1 EIF2B4 PPP1R2B ADIRF IGFBP2 ZNF624 STMN2 TRPM7 RNF126 ZNF460 CRTC1 RBM48 ZNF564 ANTXR1 MBP GID8 NEK4 STMN1 IKBKG
FAM107B AKT1S1 SSR3 AP4B1 SC5D TSSC4 GSE1 PPP1R14C ERICH5 SLC49A4 PLPP6 PI4KA GLCCI1 RNF7 NFXL1 AGPAT1 SS18 OMA1 ASXL2 PSAP MYL9 LRRC7 RUNDC1 ZYX PLA2G6
FSIP2 SRSF7 NF1 INAVA GATC GTF2H2 FAM219B FAM53C FBRSL1 MYCBP NET1 SSNA1 LYSMD2 LSM1 EPB41L1 ANKRD26 SLC10A4 TANK CIAO2B PTMS CRCP GLA PPHLN1 ZNF771 NEURL4

Link: https://pubchem.ncbi.nlm.nih.gov/compound/6623
